# CPC006 HEPG2 6H-sid 26681509-88.8

Organism: Homo sapiens
Source: Enrichr library LINCS L1000 Chem Pert
Set type: genes differentially expressed after treatment with a drug or compound
Resource: https://clue.io/

Up-regulated or higher (73):
- CDC40 (cell division cycle 40)
- CEP97 (centrosomal protein 97)
- SLC5A6 (solute carrier family 5 member 6)
- LOC145678
- ALDOB (aldolase, fructose-bisphosphate B)
- ANGPT2 (angiopoietin 2)
- ELK4 (ETS transcription factor ELK4)
- ADSL (adenylosuccinate lyase)
- PPFIBP2 (PPFIB scaffold protein 2)
- CHD3 (chromodomain helicase DNA binding protein 3)
- AASS (aminoadipate-semialdehyde synthase)
- CAP1 (cyclase associated actin cytoskeleton regulatory protein 1)
- GNL3L (G protein nucleolar 3 like)
- ATXN1 (ataxin 1)
- ABI2 (abl interactor 2)
- CPD (carboxypeptidase D)
- DSP (desmoplakin)
- MAGI1 (membrane associated guanylate kinase, WW and PDZ domain containing 1)
- ITGA8 (integrin subunit alpha 8)
- JPT2 (Jupiter microtubule associated homolog 2)
- WASHC3 (WASH complex subunit 3)
- PLCE1 (phospholipase C epsilon 1)
- AOX1 (aldehyde oxidase 1)
- C5 (complement C5)
- CAB39 (calcium binding protein 39)
- KCNMA1 (potassium calcium-activated channel subfamily M alpha 1)
- HEBP1 (heme binding protein 1)
- ARHGEF3 (Rho guanine nucleotide exchange factor 3)
- SYNGR3 (synaptogyrin 3)
- CDKN3 (cyclin dependent kinase inhibitor 3)
- ADH5 (alcohol dehydrogenase 5 (class III), chi polypeptide)
- XPNPEP1 (X-prolyl aminopeptidase 1)
- ASRGL1 (asparaginase and isoaspartyl peptidase 1)
- NMT1 (N-myristoyltransferase 1)
- LMCD1 (LIM and cysteine rich domains 1)
- NABP1 (nucleic acid binding protein 1)
- TANK (TRAF family member associated NFKB activator)
- ISYNA1 (inositol-3-phosphate synthase 1)
- EIF3M (eukaryotic translation initiation factor 3 subunit M)
- MRPL15 (mitochondrial ribosomal protein L15)
- SH3BP5 (SH3 domain binding protein 5)
- LIMCH1 (LIM and calponin homology domains 1)
- DNAI2 (dynein axonemal intermediate chain 2)
- ETHE1 (ETHE1 persulfide dioxygenase)
- DEFB1 (defensin beta 1)
- GUF1 (GTP binding elongation factor GUF1)
- PPFIBP1 (PPFIB scaffold protein 1)
- ANKRA2 (ankyrin repeat family A member 2)
- CDHR1 (cadherin related family member 1)
- HLF (HLF transcription factor, PAR bZIP family member)
- ABCB6 (ATP binding cassette subfamily B member 6 (LAN blood group))
- TIMP3 (TIMP metallopeptidase inhibitor 3)
- PLEKHH3 (pleckstrin homology, MyTH4 and FERM domain containing H3)
- HCRT (hypocretin neuropeptide precursor)
- ALMS1 (ALMS1 centrosome and basal body associated protein)
- ZNF329 (zinc finger protein 329)
- PPARG (peroxisome proliferator activated receptor gamma)
- TNFRSF11B (TNF receptor superfamily member 11b)
- APEX1 (apurinic/apyrimidinic endodeoxyribonuclease 1)
- CDH3 (cadherin 3)
- CAPZA2 (capping actin protein of muscle Z-line subunit alpha 2)
- ARAP2 (ArfGAP with RhoGAP domain, ankyrin repeat and PH domain 2)
- IFT122 (intraflagellar transport 122)
- PTK2B (protein tyrosine kinase 2 beta)
- ANK1 (ankyrin 1)
- HTR5A (5-hydroxytryptamine receptor 5A)
- BID (BH3 interacting domain death agonist)
- GAS2 (growth arrest specific 2)
- CROCC (ciliary rootlet coiled-coil, rootletin)
- ERLIN1 (ER lipid raft associated 1)
- ASB6 (ankyrin repeat and SOCS box containing 6)
- ITSN2 (intersectin 2)
- CASKIN2 (CASK interacting protein 2)

Down-regulated or lower (52):
C6orf62, LAIR1, FN1, CAPNS1, LRRC41, H2AC11, COX7C, DHRS2, WDR26, CYP1A1, TLE1, UBE2J1, BCAT1, CCND3, CCL22, STK10, CALR, CPOX, DDX27, CAPRIN2, FYN, ATP8B2, GFAP, KYAT3, NALF2,
CNNM3, EGFR, NRTN, PFKL, KLK3, CAPRIN1, CIB2, CPA2, GINS3, DRD1, CACNB1, ZNF586, ARMCX6, NGRN, IKBKB, TOP2A, CPNE6, COL8A1, NRSN2, IL1R1, BBS7, CTTN, DPYD, KIFBP, RAB27A,
IFT81, EMX1
